# Altretamine_SW 1088

Organism: Homo sapiens
Source: Harmonizome dataset Tahoe Therapeutics Tahoe 100M Perturbation Atlas
Set type: drug perturbation
Association: gene-drug perturbation associations by differential expression of gene following drug perturbation
Measurement: gene expression by RNA-seq

Altretamine perturbation in SW 1088 cell line (Tahoe Therapeutics)

Increased expression (100):
CXCL8, ZC3HAV1, NAMPT, TRIO, COL6A3, SERPINE1, ARRDC3, ATP13A3, EEF2, NFKBIZ, ELL2, SMAD3, VEGFA, B2M, EGFR, KLF7, IL6, IGF2, TPM3, RNF145, DSCAM, MSN, YEATS2, SHB, LAMC1,
PTPN14, SMYD3, YWHAG, ABLIM3, EPS8, DCBLD2, ZMIZ1, SNX13, SPATS2L, POLR2A, KIRREL1, TANC2, YME1L1, ANXA5, AKAP9, ZNF148, NUB1, TENT2, FLNB, SKAP2, SLMAP, PSD3, CCNL1, HSP90AA1, GARS1,
RB1CC1, MMP12, MNAT1, MAP4, EIF4H, ABCA1, P3H1, PTPRJ, ZNF292, UBR5, TNPO1, CSNK1A1, COPA, HSP90AB1, NRP1, TRRAP, YWHAQ, ANKRD11, STAT1, ARHGAP32, ASAP1, CNOT4, MAP3K20, BCLAF1, RBBP6,
VPS53, KPNA4, AUH, MBNL1, TMEM165, CUL3, PRRC2C, ARMH3, ZNRF2, SPRED1, ITPRID2, GPC6, MGLL, TXNRD1, RBM25, GPAT3, WNT5A, FTH1, SMURF2, HUWE1, UBE3A, BIRC6, NF1, PPP4R3B, RSAD2

Decreased expression (100):
- IGFBP3 (insulin like growth factor binding protein 3)
- GAPDH (glyceraldehyde-3-phosphate dehydrogenase)
- HSPA5 (heat shock protein family A (Hsp70) member 5)
- TMSB10 (thymosin beta 10)
- HSP90B1 (heat shock protein 90 beta family member 1)
- AHNAK (AHNAK nucleoprotein)
- CANX (calnexin)
- TGFBI (transforming growth factor beta induced)
- FN1 (fibronectin 1)
- HLA-C (major histocompatibility complex, class I, C)
- HMGA2 (high mobility group AT-hook 2)
- SDC4 (syndecan 4)
- SERPINE2 (serpin family E member 2)
- VIM (vimentin)
- NRXN3 (neurexin 3)
- CALU (calumenin)
- P4HA2 (prolyl 4-hydroxylase subunit alpha 2)
- ZSWIM6 (zinc finger SWIM-type containing 6)
- PTMA (prothymosin alpha)
- HDLBP (high density lipoprotein binding protein)
- MT2A (metallothionein 2A)
- COL1A1 (collagen type I alpha 1 chain)
- TMEM158 (transmembrane protein 158)
- HLA-A (major histocompatibility complex, class I, A)
- ERC2 (ELKS/RAB6-interacting/CAST family member 2)
- ERO1A (endoplasmic reticulum oxidoreductase 1 alpha)
- MARCKS (myristoylated alanine rich protein kinase C substrate)
- HLA-B (major histocompatibility complex, class I, B)
- CAVIN1 (caveolae associated protein 1)
- PDLIM5 (PDZ and LIM domain 5)
- SEC24D (SEC24 homolog D, COPII component)
- TIMP3 (TIMP metallopeptidase inhibitor 3)
- PRSS23 (serine protease 23)
- CAV1 (caveolin 1)
- LMAN1 (lectin, mannose binding 1)
- SQSTM1 (sequestosome 1)
- SOD2 (superoxide dismutase 2)
- LOX (lysyl oxidase)
- PRRC1 (proline rich coiled-coil 1)
- ANXA2 (annexin A2)
- EIF1 (eukaryotic translation initiation factor 1)
- RAD51B (RAD51 paralog B)
- PTGES2 (prostaglandin E synthase 2)
- RAB1A (RAB1A, member RAS oncogene family)
- CALR (calreticulin)
- ARL6IP1 (ARL6 interacting reticulophagy regulator 1)
- LOC112694756 (uncharaterized LOC112694756)
- ACTG1 (actin gamma 1)
- NABP1 (nucleic acid binding protein 1)
- GNB1 (G protein subunit beta 1)
- INTS6 (integrator complex subunit 6)
- GFPT1 (glutamine--fructose-6-phosphate transaminase 1)
- SEC31A (SEC31 homolog A, COPII component)
- SAR1A (secretion associated Ras related GTPase 1A)
- BRAF (B-Raf proto-oncogene, serine/threonine kinase)
- P4HA1 (prolyl 4-hydroxylase subunit alpha 1)
- TUBB (tubulin beta class I)
- RPL28 (ribosomal protein L28)
- SEPTIN7 (septin 7)
- THY1 (Thy-1 cell surface antigen)
- GBE1 (1,4-alpha-glucan branching enzyme 1)
- POTEF (POTE ankyrin domain family member F)
- FUS (FUS DNA/RNA binding protein)
- VCL (vinculin)
- MARCHF6 (membrane associated ring-CH-type finger 6)
- WSB1 (WD repeat and SOCS box containing 1)
- GLG1 (golgi glycoprotein 1)
- MT1X (metallothionein 1X)
- SLC16A1 (solute carrier family 16 member 1)
- MORF4L2 (mortality factor 4 like 2)
- KCNMA1 (potassium calcium-activated channel subfamily M alpha 1)
- LDHA (lactate dehydrogenase A)
- SLC39A14 (solute carrier family 39 member 14)
- CMIP (c-Maf inducing protein)
- STC1 (stanniocalcin 1)
- AP3B1 (adaptor related protein complex 3 subunit beta 1)
- SPDYA (speedy/RINGO cell cycle regulator family member A)
- COL6A1 (collagen type VI alpha 1 chain)
- HM13 (histocompatibility minor 13)
- HMGB1 (high mobility group box 1)
- CST3 (cystatin C)
- COL1A2 (collagen type I alpha 2 chain)
- ARF1 (ARF GTPase 1)
- FNIP1 (folliculin interacting protein 1)
- DIAPH3 (diaphanous related formin 3)
- MAP1B (microtubule associated protein 1B)
- HERPUD1 (homocysteine inducible ER protein with ubiquitin like domain 1)
- FBXL7 (F-box and leucine rich repeat protein 7)
- SETD5 (SET domain containing 5)
- HDAC9 (histone deacetylase 9)
- RND3 (Rho family GTPase 3)
- MBD5 (methyl-CpG binding domain protein 5)
- PTN (pleiotrophin)
- FRMD4A (FERM domain containing 4A)
- CCNI (cyclin I)
- TNS3 (tensin 3)
- EIF5B (eukaryotic translation initiation factor 5B)
- TPX2 (TPX2 microtubule nucleation factor)
- IGFBP5 (insulin like growth factor binding protein 5)
- MACF1 (microtubule actin crosslinking factor 1)
